Gene set: CTD-3131K8.2-ASO_G0269439_09-DEGs
Species: Homo sapiens
Database: Enrichr library FANTOM6 lncRNA KD DEGs
Set type: genes differentially expressed after knockdown, knockout, mutation or overexpression of the named gene
Resource: https://fantom.gsc.riken.jp/6/

Up-regulated or higher (44):
ABCD1, ADIRF, AGAP11, B3GNT2, C3orf18, COX7A1, CREBRF, CYLD, DYRK1B, EGR1, EPDR1, FAM241B, FBXO6, FCHO1, GJD3, HERC6, HOXA7, IL27RA, ISG15, KCNAB2, MAPRE3, MIR3181, MXD4, NME3, PDCD4,
PGAP3, PHYH, PIK3IP1, PLA2G4C, PLAAT3, RFX5, RILP, SELENOP, SHF, SLC25A4, SYNGR2, SYNPO, TDRKH, TIGAR, TLR4, TM7SF2, TPGS1, TRIM22, ZFHX2

Down-regulated or lower (198):
AACS, ADAM19, ALG12, ALPK2, ALX3, ANO10, ARFGEF1, ARHGAP24, ARHGAP26, ARHGAP32, ATP7A, ATPAF2, AUTS2, BCAR3, BCAT1, BECN1, BRD10, CAAP1, CADPS, CCDC138, CCNF, CDHR3, CDK6, CDKAL1, CDKL1,
CENPL, CEP290, CEP85L, CEPT1, COLEC12, CRAMP1, CSMD2, CTDSPL, CTIF, CTPS2, CTU2, CUL9, DCUN1D2, DIAPH3, DLEU2, DMD, DNM3, DPH6, DPY19L3, DYRK1A, E2F7, EPS8, ERCC8, ERFE, ERLIN1,
EVL, FAM120A, FARS2, FAT4, FER, FKBP5, FOXN3, FSIP2-AS2, GAPDH, GMDS, GOLM1, GPC6, GPR39, GRIK2, GSTA4, H1-0, HADHA, HAUS3, HDAC8, HECW1, HERC3, HIPK1, HMGA2, HOXD11, IGF2BP3,
IPO11-LRRC70, ITGB3BP, KCNMA1, KCNN2, KIAA0753, KIAA1549L, KRAS, LDB2, LHFPL6, LINC00662, LINC01572, LOC105372522, LYRM7, MACROD2, MAD1L1, MAGI2, MAML2, MAMLD1, MAP3K5, MAP4K3, MED13L, MFHAS1, MRTFB, MSC-AS1, MSH5,
MTAP, MTHFD1, NAALADL2, NARS2, NBAS, NCKAP5, NDUFS1, NHS, NHSL2, NPIPB5, NT5DC3, ORC3, OSBPL10, OTUD6B, OXCT1, PARD3B, PASK, PDE6D, PDE7B, PGLS-DT, PHKB, PIP4K2A, PLD1, PLOD2, PLPP1,
PNPLA3, POLN, POSTN, PPP1R12A, PPP1R12B, PPP1R16A, PPP6R3, PRKG1, PRPS2, PRR5L, PRSS12, PSD3, PTPRN, RABGAP1L, RAD51B, RAI14, RANBP17, RFX2, RIN3, RNF213, RNGTT, RWDD3, SCAF11, SDHAP2, SEPTIN7P2,
SFXN5, SH3PXD2A, SLC6A6, SLC7A14, SLC7A5P1, SLC8A1, SLCO2A1, SLCO3A1, SMC6, SMG1P1, SNHG19, SNORD60, SPTSSA, SRR, STAG2, STARD13, STK32B, STX18, TAF1, TANC1, TAPBP, TAX1BP1, TBCK, TEX2, THADA,
TIAM2, TIMM9, TMED8, TMEM175, TRAIP, TRHDE, TRIM66, TRIO, TTLL5, USP37, USP40, USP54, WDPCP, WDR36, WDR7, XRN1, ZC3H8, ZCCHC7, ZFAND3, ZGRF1, ZNF43, ZNF521, ZNF85
